Gene list: PCGF6
Species: Homo sapiens
Database: Harmonizome dataset CM4AI KOLF21J CRISPRi Gene Perturbation Atlas
Description: polycomb group ring finger 6. The protein encoded by this gene contains a RING finger motif, which is most closely related to those of polycomb group (PcG) proteins RNF110/MEL-18 and BMI1. PcG proteins are known to form protein complexes and function as transcription repressors. This protein has been shown to interact with some PcG proteins and act as a transcription repressor. The activity of this protein is found to be regulated by cell cycle dependent phosphorylation. Alternatively spliced transcript variants encoding different isoforms have been identified. [provided by RefSeq, Jul 2008] (NCBI Entrez Gene Database, 84108)
Set type: gene perturbation
Association: gene-gene perturbation associations by differential expression of gene A following perturbation of gene B
Measurement: gene expression by RNA-seq

Increased expression (284):
TRIM15, SH3TC2, PRRT4, PCDH8, GABRR1, CGB7, ACKR1, PGA5, ACKR2, ARHGAP15, SLITRK1, ANKK1, CD177, PRSS55, CPSF4L, SLC26A4, IL5RA, CLEC19A, MRLN, TPBGL, APLN, CCL5, HADH, THTPA, AQP6,
CTAGE4, TMEM86A, BIN2, PLVAP, GSC2, NWD1, H1-6, CLDN14, PIEZO2, TSPAN19, SDR16C5, CYP3A43, GGA2, CKLF, DMRTC1B, CLN6, TAS2R1, GSTT2, FAM90A1, PAX3, NDST4, SLC10A6, TCHH, UBA7, IL18R1,
HES2, SLC22A9, FOXR1, GYPB, C19orf67, HMX3, RFX6, TMEM71, OR2AJ1, KCNE1, OCSTAMP, SPINK14, C8orf74, C1GALT1C1L, MUC20, BFSP2, ATP1A4, ADAD2, ADGB, TRPV5, CLEC14A, CRYAA, EDDM3A, ATOH1, MLNR,
LOC107986837, SPEM1, SPATA31C2, CEACAM7, COL3A1, SMPX, WNT16, UGT2B4, FAM228A, ARL14EPL, ACR, VPS33B, MGAT4D, VN1R2, COXFA4L2, CATSPERH, FAM90A12, DRC5, CIMIP2C, ERLN, LITAFD, C20orf204, TMEM238L, LORICRIN, SAPCD1,
LOC124909439, LRRN4CL, DLK2, TMCO2, PCDHB11, ARL5C, KLHL33, RNF157, ALDOB, TSSK4, GPR75, LY86, SLC26A9, CEP63, SCRT2, STXBP6, PXDC1, BEST3, PTH, CAPN8, C7, PABPC3, RASAL3, IFNL3, MIP,
AWAT2, IL5, IGFL3, HHATL, TBX1, PCDHGB5, ZNF366, ITGB7, TH, SCNN1D, AGAP2, FBXO39, NTN3, PRSS38, NR5A1, PRSS33, CYBB, IBSP, ZMYND15, PSG3, AGR3, A3GALT2, CFI, SULT2A1, UBQLNL,
TPSB2, POF1B, SERINC4, SLC6A12, CERS3, OR56A4, SLC13A1, MCCD1, AKR1B15, MUC15, ATRNL1, FNDC9, CHI3L2, ENDOU, CDK20, NTSR2, OR52N1, CIB3, GPR150, CXorf58, ADRA1B, CASQ2, FAM151A, PGPEP1L, ENTPD3,
ADAM18, BANF2, STOML3, IL17B, ZC2HC1B, DSPP, PPFIA4, ORM1, MLC1, CLCA1, APOL4, POU3F2, APOL3, CHRM1, GCM2, ALOX5AP, GRIA2, GAL, EDNRA, NAT2, MFNG, BTBD19, PNKD, MAN1C1, SLC35H1,
PXYLP1, ESR2, GOLGA5, PPFIA2, TARS2, MIF4GD, AHSA1, GGPS1, UTP15, MORN5, AVP, SH2D4B, PRELID2, ABCB11, RAMP2, EMILIN1, ADPRHL1, LMBR1, GIN1, TKT, HMOX1, ROR1, IGFBPL1, PLA2R1, NOX3,
SULF1, TSPAN11, DDX51, CALN1, EGR2, ODC1, HS6ST1, CAPRIN2, SLC16A9, ZNRF3, DDX18, PDE3B, SCML1, ZBTB9, SCRIB, PSTK, GYPC, KLF13, ZFP69, RTN4RL2, RNF141, HMGCR, REC8, PIGL, FLYWCH2,
SPAG1, FBXO36, NPL, COP1, PLEKHM3, BEGAIN, RPS19BP1, FRMD4B, KCNS3, H1-5, KLHL29, KCNK5, TENT5B, GALNT14, TMEM183A, IRF1, SAMD4A, KCNH4, TMEM74B, PRSS3, ALOX12, NEK4, FRMD3, SNAPC2, CMTM8,
CDH11, PTCD1, CREB3L2, SDHA, HDAC4, TMEM175, ZSCAN29, CAMKK1, PANK3

Decreased expression (99):
TP53TG5, ANKRD7, STX19, C1orf87, PARP15, SYTL4, EPAS1, OR2H2, ZNF503, UPK3A, GNLY, HCRTR1, SSPN, LYNX1, ADAMTS18, C3orf22, SLC39A12, KCNE2, BIRC2, FOSB, PCGF6, DMAC2L, FGFBP1, C6orf118, TBX3,
MSR1, SHLD3, ZFP92, IL1A, ARHGEF38, TREX2, OVOL3, KHDRBS3, IL21R, TNR, CPHXL2, TBC1D15, SLC39A1, NSUN6, PRKAR2B, SMPDL3A, ENTPD6, MPHOSPH10, EPS8, SIRT1, MED6, ARFGEF2, STARD7, RFWD3, NR4A2,
CLDN4, LBP, KIRREL2, WDR13, WDR31, GJA1, RHOF, SPATC1L, PSD3, CCDC12, PPP1R42, COL7A1, THOP1, FAM117B, ACTR6, AZI2, MATCAP2, BMP8A, CALCOCO1, ZNF101, JAGN1, SERF2, DHX35, THRAP3, TMTC1,
NANOG, SNAPC5, CXorf38, LHFPL6, ADPRM, TMEM177, INSYN2A, RBPMS, CCNB1IP1, CCDC90B, BRIX1, PTPMT1, NIPAL1, MGAT4A, FAM107B, ICOSLG, WARS1, SHOC1, EPS15L1, NOB1, TP53I3, CYRIB, MDK, RAB8A
